# BRD-U86222656_-666_A375_6.0_h_10.0_um

Organism: Homo sapiens
Source: Harmonizome dataset LINCS L1000 CMAP Signatures of Differentially Expressed Genes for Small Molecules
Set type: small molecule perturbation
Association: gene-small molecule associations by differential expression of gene following small molecule perturbation
Measurement: gene expression by L1000 assay

Increased expression (54):
- COL11A1 (collagen type XI alpha 1 chain)
- WIF1 (Wnt inhibitory factor 1)
- TNNT1 (troponin T1, slow skeletal type)
- TNFAIP3 (TNF alpha induced protein 3)
- NDRG1 (N-myc downstream regulated 1)
- BNIP3 (BCL2 interacting protein 3)
- TSPYL5 (TSPY like 5)
- FOSB (FosB proto-oncogene, AP-1 transcription factor subunit)
- CLIC5 (CLIC family member 5)
- ATF3 (activating transcription factor 3)
- EIF1 (eukaryotic translation initiation factor 1)
- NEAT1 (nuclear paraspeckle assembly transcript 1)
- 1060P11.3
- COMP (cartilage oligomeric matrix protein)
- JUN (Jun proto-oncogene, AP-1 transcription factor subunit)
- FTH1 (ferritin heavy chain 1)
- KLHL24 (kelch like family member 24)
- FN1 (fibronectin 1)
- ANKRD36B (ankyrin repeat domain 36B)
- EGR1 (early growth response 1)
- NR4A2 (nuclear receptor subfamily 4 group A member 2)
- ACKR3 (atypical chemokine receptor 3)
- GLUL (glutamate-ammonia ligase)
- ALDOC (aldolase, fructose-bisphosphate C)
- RGCC (regulator of cell cycle)
- EIF5A (eukaryotic translation initiation factor 5A)
- BTG2 (BTG anti-proliferation factor 2)
- JUNB (JunB proto-oncogene, AP-1 transcription factor subunit)
- G0S2 (G0/G1 switch 2)
- UCHL1 (ubiquitin C-terminal hydrolase L1)
- NR4A1 (nuclear receptor subfamily 4 group A member 1)
- SULF1 (sulfatase 1)
- ADIRF (adipogenesis regulatory factor)
- DDIT4 (DNA damage inducible transcript 4)
- HMOX1 (heme oxygenase 1)
- ZFP36 (ZFP36 zinc finger CCCH-type)
- PCDH9 (protocadherin 9)
- BNIP3L (BCL2 interacting protein 3 like)
- FOS (Fos proto-oncogene, AP-1 transcription factor subunit)
- HSPA6 (heat shock protein family A (Hsp70) member 6)
- DCN (decorin)
- PPP1R15A (protein phosphatase 1 regulatory subunit 15A)
- CXCL2 (C-X-C motif chemokine ligand 2)
- SEL1L3 (SEL1L family member 3)
- ATP1A2 (ATPase Na+/K+ transporting subunit alpha 2)
- MXI1 (MAX interactor 1, dimerization protein)
- PEG3 (paternally expressed 3)
- DNAJB1 (DnaJ heat shock protein family (Hsp40) member B1)
- SAT1 (spermidine/spermine N1-acetyltransferase 1)
- IFI27 (interferon alpha inducible protein 27)
- PTPRC (protein tyrosine phosphatase receptor type C)
- INSIG1 (insulin induced gene 1)
- PDGFRA (platelet derived growth factor receptor alpha)
- HSPA2 (heat shock protein family A (Hsp70) member 2)

Decreased expression (33):
JADE1, HLA-DRA, HLA-DPB1, CEMIP2, TFB2M, SPARC, NID1, CRYBG1, PRSS23, NRIP1, CD74, PRPF4, RRS1, TLCD3A, TGFBR3, MAPK6, CBR3, TGFBR2, FZD7, DNM1L, CDCA4, SKIC8, NUP62, TCN1, VCAN,
CD59, DEGS1, HLA-DRB1, DUSP4, CCNF, SFRP1, FXYD3, MAF
